Organism: Mus musculus
Source: Enrichr library RummaGEO DrugPerturbations 2025
Set type: genes differentially expressed after treatment with a drug or compound
Resource: https://rummageo.com/

Up-regulated or higher (58):
- Abcc3 (ATP-binding cassette, sub-family C member 3)
- Adora1 (adenosine A1 receptor)
- Adra1d (adrenergic receptor, alpha 1d)
- Aox1 (aldehyde oxidase 1)
- Arrdc3 (arrestin domain containing 3)
- B3galt9 (beta-1,3-galactosyltransferase 9)
- Bnip5 (BCL2 interacting protein 5)
- Cc2d2a (coiled-coil and C2 domain containing 2A)
- Ccdc171 (coiled-coil domain containing 171)
- Ccn1 (cellular communication network factor 1)
- Cdcp1 (CUB domain containing protein 1)
- Celsr1 (cadherin, EGF LAG seven-pass G-type receptor 1)
- Cep131 (centrosomal protein 131)
- Cep78 (centrosomal protein 78)
- Cfd (complement factor D)
- Chrm3 (cholinergic receptor, muscarinic 3, cardiac)
- Cirbp (cold inducible RNA binding protein)
- Cyp4x1 (cytochrome P450, family 4, subfamily x, polypeptide 1)
- Dnah11 (dynein, axonemal, heavy chain 11)
- Esrrg (estrogen-related receptor gamma)
- Extl1 (exostosin-like glycosyltransferase 1)
- Gna14 (guanine nucleotide binding protein, alpha 14)
- Grin3b (glutamate receptor, ionotropic, NMDA3B)
- Hao2 (hydroxyacid oxidase 2)
- Hmgcs1 (3-hydroxy-3-methylglutaryl-Coenzyme A synthase 1)
- Ildr2 (immunoglobulin-like domain containing receptor 2)
- Jrk (JRK helix-turn-helix protein)
- Lcn2 (lipocalin 2)
- Lgr5 (leucine rich repeat containing G protein coupled receptor 5)
- Mpped2 (metallophosphoesterase domain containing 2)
- Myh7b (myosin, heavy chain 7B, cardiac muscle, beta)
- Myom3 (myomesin family, member 3)
- Nav2 (neuron navigator 2)
- Nptx1 (neuronal pentraxin 1)
- Osbpl5 (oxysterol binding protein-like 5)
- Pdzrn3 (PDZ domain containing RING finger 3)
- Phospho1 (phosphatase, orphan 1)
- Pnldc1 (poly(A)-specific ribonuclease (PARN)-like domain containing 1)
- Pou2af2 (POU domain, class 2, associating factor 2)
- Pparg (peroxisome proliferator activated receptor gamma)
- Prtn3 (proteinase 3)
- R3hdml (R3H domain containing-like)
- Rad51b (RAD51 paralog B)
- Rfx4 (regulatory factor X, 4 (influences HLA class II expression))
- Rnf152 (ring finger protein 152)
- Rsph4a (radial spoke head 4 homolog A (Chlamydomonas))
- Sema5b (sema domain, seven thrombospondin repeats (type 1 and type 1-like), transmembrane domain (TM) and short cytoplasmic domain, (semaphorin) 5B)
- Slc12a7 (solute carrier family 12, member 7)
- Slc34a2 (solute carrier family 34 (sodium phosphate), member 2)
- Smpd3 (sphingomyelin phosphodiesterase 3, neutral)
- Snai2 (snail family zinc finger 2)
- Tenm3 (teneurin transmembrane protein 3)
- Themis (thymocyte selection associated)
- Tpm2 (tropomyosin 2, beta)
- Tsc22d1 (TSC22 domain family, member 1)
- Vldlr (very low density lipoprotein receptor)
- Wnt5a (WNT family member 5A)
- Zc3h6 (zinc finger CCCH type containing 6)

Down-regulated or lower (92):
- Acmsd (amino carboxymuconate semialdehyde decarboxylase)
- Acsl4 (acyl-CoA synthetase long-chain family member 4)
- Adcy1 (adenylate cyclase 1)
- Adgrf1 (adhesion G protein-coupled receptor F1)
- Angptl4 (angiopoietin-like 4)
- Arhgef37 (Rho guanine nucleotide exchange factor 37)
- Tat (tyrosine aminotransferase)
- Atg16l2 (autophagy related 16 like 2)
- B4galt5 (UDP-Gal:betaGlcNAc beta 1,4-galactosyltransferase, polypeptide 5)
- Batf (basic leucine zipper transcription factor, ATF-like)
- Bcl3 (B cell leukemia/lymphoma 3)
- Ccn3 (cellular communication network factor 3)
- Cend1 (cell cycle exit and neuronal differentiation 1)
- Cfap20dc (CFAP20 domain containing)
- Cfp (complement factor properdin)
- Chrna4 (cholinergic receptor, nicotinic, alpha polypeptide 4)
- Cib3 (calcium and integrin binding family member 3)
- Cish (cytokine inducible SH2-containing protein)
- Cln8 (CLN8 transmembrane ER and ERGIC protein)
- Cnmd (chondromodulin)
- Col11a2 (collagen, type XI, alpha 2)
- Creld2 (cysteine-rich with EGF-like domains 2)
- Crem (cAMP responsive element modulator)
- Cry1 (cryptochrome circadian regulator 1)
- Csrp2 (cysteine and glycine-rich protein 2)
- Cxcl13 (C-X-C motif chemokine ligand 13)
- Derpc (DERPC proline and glycine rich nuclear protein)
- Dkk4 (dickkopf WNT signaling pathway inhibitor 4)
- Dynll1 (dynein light chain LC8-type 1)
- Elovl2 (ELOVL fatty acid elongase 2)
- Elovl6 (ELOVL fatty acid elongase 6)
- Epop (elongin BC and polycomb repressive complex 2 associated protein)
- Etnk2 (ethanolamine kinase 2)
- Fabp5 (fatty acid binding protein 5, epidermal)
- Fads2 (fatty acid desaturase 2)
- Fbf1 (Fas binding factor 1)
- fh (fetal hematoma)
- Foxa3 (forkhead box A3)
- Foxq1 (forkhead box Q1)
- G0s2 (G0/G1 switch gene 2)
- Got1 (glutamic-oxaloacetic transaminase 1, soluble)
- Gpat4 (glycerol-3-phosphate acyltransferase 4)
- Hip1r (huntingtin interacting protein 1 related)
- Hsp90aa1 (heat shock protein 90, alpha (cytosolic), class A member 1)
- Hspa1a (heat shock protein family A (Hsp70) member 1A)
- Hspa5 (heat shock protein family A (Hsp70) member 5)
- Hspa8 (heat shock protein family A (Hsp70) member 8)
- Hspb8 (heat shock protein family B (small) member 8)
- Hsph1 (heat shock 105kDa/110kDa protein 1)
- Igfbp2 (insulin-like growth factor binding protein 2)
- Inmt (indolethylamine N-methyltransferase)
- Lars2 (leucyl-tRNA synthetase, mitochondrial)
- Lepr (leptin receptor)
- Lrtm3 (leucine rich repeat transmembrane protein 3)
- Mefv (Mediterranean fever)
- Moxd1 (monooxygenase, DBH-like 1)
- Mroh6 (maestro heat-like repeat family member 6)
- Nipal1 (NIPA-like domain containing 1)
- Nrg4 (neuregulin 4)
- Pcdh20 (protocadherin 20)
- Pdzk1ip1 (PDZK1 interacting protein 1)
- Phlda1 (pleckstrin homology like domain, family A, member 1)
- Pnpla3 (patatin-like phospholipase domain containing 3)
- Pnpla5 (patatin-like phospholipase domain containing 5)
- Prss53 (serine protease 53)
- Rapgef4 (Rap guanine nucleotide exchange factor (GEF) 4)
- Rgs3 (regulator of G-protein signaling 3)
- Sema6b (sema domain, transmembrane domain (TM), and cytoplasmic domain, (semaphorin) 6B)
- Serpinh1 (serine (or cysteine) peptidase inhibitor, clade H, member 1)
- Shb (src homology 2 domain-containing transforming protein B)
- Slc22a5 (solute carrier family 22 (organic cation transporter), member 5)
- Slc25a15 (solute carrier family 25 (mitochondrial carrier ornithine transporter), member 15)
- Slc25a30 (solute carrier family 25, member 30)
- Slc25a34 (solute carrier family 25, member 34)
- Slc2a4 (solute carrier family 2 (facilitated glucose transporter), member 4)
- Slc39a12 (solute carrier family 39 (zinc transporter), member 12)
- Slc4a1 (solute carrier family 4 (anion exchanger), member 1)
- Slc5a3 (solute carrier family 5 (inositol transporters), member 3)
- Slc7a2 (solute carrier family 7 (cationic amino acid transporter, y+ system), member 2)
- Snca (synuclein, alpha)
- Srd5a1 (steroid 5 alpha-reductase 1)
- Stip1 (stress-induced phosphoprotein 1)
- Tbc1d8 (TBC1 domain family, member 8)
- Tff3 (trefoil factor 3, intestinal)
- Thbd (thrombomodulin)
- Tmem120b (transmembrane protein 120B)
- Tmem26 (transmembrane protein 26)
- Tmem266 (transmembrane protein 266)
- Ttll8 (tubulin tyrosine ligase-like family, member 8)
- Tuba1a (tubulin, alpha 1A)
- Tuba8 (tubulin, alpha 8)
- Upp2 (uridine phosphorylase 2)

Gene list: GSE188599 11 V 10 RESOLVIN E1 MOUSE
Study: GSE188599
